# ZNF876P

Organism: Homo sapiens
Source: CM4AI KOLF21J CRISPRi Gene Perturbation Atlas, Harmonizome

Up-regulated genes (227):
ACADSB, ACOT4, ACOX2, ACRBP, ACY3, ADAP1, ALX4, ANKRD2, AOC1, ARMCX5-GPRASP2, ASCL2, ASGR2, ASPA, BBS7, BCAT1, BNIP2, BTBD10, BTC, C16orf78, C1QTNF3, C8orf74, CABP4, CALHM1, CALHM5, CARD6,
CBLN2, CCN5, CD36, CELF3, CEMP1, CEP290, CERKL, CFAP47, CHADL, CIMAP1D, CNDP1, CNTF, COL11A1, CORO6, CPLX4, CTAGE9, CXXC1, CYP2A6, CYS1, CYYR1, DDX21, DEFB131B, DHRS7, DMP1, DNASE1L3,
DQX1, ELAVL4, EPX, EVPLL, EXOC3L4, FAM180A, FAM181A, FAM228A, FBXO39, FOXN4, FOXR1, FRK, FXYD2, GAA, GCM2, GCSAM, GFAP, GIPC3, GLYAT, GOLGA6B, GOLGA6L2, GP1BB, GPAT2, GPR20, GPR22,
GPX5, GRIN2C, GRM7, H1-6, H1-8, H4C14, HAVCR1, HBG2, HES7, HHATL, HHLA2, HLA-DRB5, HLF, HMX3, HP, IL6, INSL5, ITGB3, KCNE4, KIF2B, KLF2, KLK2, L3HYPDH, LATS2, LCOR,
LEP, LHX5, LIPN, LMX1A, LOC124905976, LRRTM1, LYPD5, MBD3, MC2R, MC5R, MCM8, MGAM2, MGAT4D, MILR1, MLN, MLXIP, MMP1, MRC1, MSX1, MTCH2, MUC20, MUCL3, MYADML2, MYPN, NKX2-6,
NPAS4, NPY2R, NR2E1, NR5A1, NUTM2A, NWD2, NYX, OASL, OCM2, OPN1SW, OR11G2, OR2A1, OR51A7, OSBPL11, OTOF, P4HA2, PAFAH1B1, PCDHA3, PCDHB8, PCK1, PF4V1, PFKM, PIGA, PIGF, PITX2,
PKDREJ, PLA2G4A, PNLDC1, PPP4R2, PRB4, PRDM7, PRMT5, PRSS50, PSG8, PTGFR, PTPRQ, RABGGTB, RSPH6A, RSPO3, RUFY4, S100A5, SBSN, SERPINB3, SIMC1, SIRPB2, SLC12A3, SLC17A3, SLC30A2, SLC36A3, SLC38A3,
SMIM23, SMIM45, SNTB1, SOX1, SPAAR, SPINT3, SPMIP1, TAL1, TAL2, TAS2R43, TBATA, TBC1D26, TBC1D28, TBX15, TEKT1, TEKTL1, TEX53, TG, THOC2, TM2D1, TMEM191B, TMEM275, TMEM52B, TMIGD2, TMPRSS11F,
TMX2, TNFSF13B, TNFSF18, TNNI1, TRIM68, TRMT44, TSSK3, TTC22, TTLL13, TUBB1, TXLNB, UBE2V2, UBXN10, UCP3, UGT1A8, USP26, VCX3A, WDR87, ZC3H11C, ZER1, ZIM2, ZNF160, ZNF329, ZNF497, ZNF500,
ZNF593OS, ZNF780A
